Organism: Homo sapiens
Source: Harmonizome dataset NIBR DRUG-seq U2OS MoA Box Gene Expression Profiles
Set type: drug perturbation
Association: gene-drug perturbation associations by differential expression of gene following drug perturbation
Measurement: gene expression by RNA-seq

Increased expression (1):
- PPDPF (pancreatic progenitor cell differentiation and proliferation factor)

Set: CC-06-WH01_0.1uM
Dose=0.1uM (Novartis)
